Organism: Homo sapiens
Source: Enrichr library LINCS L1000 Chem Pert
Set type: genes differentially expressed after treatment with a drug or compound
Resource: https://clue.io/

Up-regulated or higher (102):
ABHD2, ACSBG1, ACTG1, ADARB1, ADD3, ADH5, ADRB3, ADSL, AKR1B1, AKR1C2, ALX3, APBB2, AQP1, ARHGAP25, ASIC2, ASRGL1, ATP2B1, ATP2B3, ATP5F1D, ATP6V0E1, BRD7, C2CD5, C5, CA14, CA4,
CACNG5, CAPN10, CARMIL1, CCL18, CCL25, CD3E, CD80, CDC40, CDK17, CENPS, CEP72, CEP83, CEP85, CHL1, CTDP1, CXCL2, CXCR5, DKK3, DLEC1, DMD, EDA2R, EIF4E, ERLIN1, FAM149B1, FAM153A,
FAM224A, FAM234B, FERMT2, FERRY3, FKBP1A, FRMPD4, GHITM, GNA15, H3C11, HDAC6, HNRNPAB, HSD17B11, HTR5A, INF2, ING1, ITGB3, ITSN1, KATNA1, KIF5C, LAMA4, MAN2B1, MPC2, MYO10, NALF2, NOSIP,
NPEPL1, NQO2, NR0B1, NR0B2, NRXN3, PGRMC1, PLA2G15, PLEKHH3, PPIL2, RBMS1, REEP4, RGS9, RPA1, RPL18, RREB1, SLC5A6, SMNDC1, SOX11, SSBP2, SUB1, TGFB2, UTP14A, WASHC3, WDR7, ZNF443,
ZNF512B, ZWINT

Down-regulated or lower (56):
CCNC, HESX1, TCF21, SPOCK1, LMF2, CHML, BLOC1S1, EGFR, ANK2, ATP6V1D, MBNL2, TAPBPL, CD81, CMA1, PEBP1, AP2S1, ABCE1, IL16, ANKRD12, BABAM2, DCAF16, ABCC5, CRB1, EPAS1, PREPL,
CASKIN2, PSMG1, LHCGR, CCND3, BTF3, CLN3, IKBKB, GZMH, BLTP2, KYAT3, CCKAR, CASP10, EFCAB11, CFLAR, DUSP7, GPR3, ABR, EP300, ADRA1A, GUCA2B, C6orf62, SNHG20, EPRS1, ADAM2, GZMK,
PELO, STAT5B, CALD1, AKAP8, SOCS2, TMEM267

Gene list: CPC015 HEPG2 6H-nonoxynol-9-10.0
